Organism: Homo sapiens
Source: Enrichr library LINCS L1000 Chem Pert
Set type: genes differentially expressed after treatment with a drug or compound
Resource: https://clue.io/

Up-regulated or higher (21):
- ACO2 (aconitase 2)
- ADRA1A (adrenoceptor alpha 1A)
- AHNAK (AHNAK nucleoprotein)
- AKAP13 (A-kinase anchoring protein 13)
- ASB4 (ankyrin repeat and SOCS box containing 4)
- BBS4 (Bardet-Biedl syndrome 4)
- CGREF1 (cell growth regulator with EF-hand domain 1)
- CNPPD1 (cyclin Pas1/PHO80 domain containing 1)
- COLGALT2 (collagen beta(1-O)galactosyltransferase 2)
- DECR2 (2,4-dienoyl-CoA reductase 2)
- DHRS2 (dehydrogenase/reductase 2)
- DYRK1B (dual specificity tyrosine phosphorylation regulated kinase 1B)
- FN1 (fibronectin 1)
- FXR1 (FMR1 autosomal homolog 1)
- HEATR1 (HEAT repeat containing 1)
- HEMK1 (HemK methyltransferase 1, mitochondrial release factors N(5)-glutamine)
- ITSN2 (intersectin 2)
- LOC440434
- NXT1 (nuclear transport factor 2 like export factor 1)
- RMC1 (regulator of MON1-CCZ1)
- SSBP2 (single stranded DNA binding protein 2)

Down-regulated or lower (56):
- ACTL7B (actin like 7B)
- ADRB3 (adrenoceptor beta 3)
- AFF1 (ALF transcription elongation factor 1)
- AGPAT3 (1-acylglycerol-3-phosphate O-acyltransferase 3)
- AGPAT4 (1-acylglycerol-3-phosphate O-acyltransferase 4)
- AMDHD2 (amidohydrolase domain containing 2)
- APPBP2 (amyloid beta precursor protein binding protein 2)
- BBS9 (Bardet-Biedl syndrome 9)
- BEX4 (brain expressed X-linked 4)
- CBX3 (chromobox 3)
- CCL5 (C-C motif chemokine ligand 5)
- CDK8 (cyclin dependent kinase 8)
- CHAC1 (ChaC glutathione specific gamma-glutamylcyclotransferase 1)
- COL4A3 (collagen type IV alpha 3 chain)
- COPS7B (COP9 signalosome subunit 7B)
- COPS8 (COP9 signalosome subunit 8)
- DLD (dihydrolipoamide dehydrogenase)
- DNMT1 (DNA methyltransferase 1)
- EHMT1 (euchromatic histone lysine methyltransferase 1)
- EPS8L2 (EPS8 signaling adaptor L2)
- ERBB2 (erb-b2 receptor tyrosine kinase 2)
- EXOSC4 (exosome component 4)
- GABRR2 (gamma-aminobutyric acid type A receptor subunit rho2)
- GMFB (glia maturation factor beta)
- GYG2 (glycogenin 2)
- HLA-DRA (major histocompatibility complex, class II, DR alpha)
- IFT122 (intraflagellar transport 122)
- IL22RA1 (interleukin 22 receptor subunit alpha 1)
- IL6ST (interleukin 6 cytokine family signal transducer)
- ITCH (itchy E3 ubiquitin protein ligase)
- ITIH4 (inter-alpha-trypsin inhibitor heavy chain 4)
- MACROH2A1 (macroH2A.1 histone)
- MAP2K7 (mitogen-activated protein kinase kinase 7)
- MLEC (malectin)
- NDUFS3 (NADH:ubiquinone oxidoreductase core subunit S3)
- NOC2L (NOC2 like nucleolar associated transcriptional repressor)
- NPRL3 (NPR3 like, GATOR1 complex subunit)
- NRIP3 (nuclear receptor interacting protein 3)
- PDGFRA (platelet derived growth factor receptor alpha)
- PEBP1 (phosphatidylethanolamine binding protein 1)
- PGAM1 (phosphoglycerate mutase 1)
- PLXNB2 (plexin B2)
- POU4F3 (POU class 4 homeobox 3)
- PPP1R14B (protein phosphatase 1 regulatory inhibitor subunit 14B)
- PPP1R7 (protein phosphatase 1 regulatory subunit 7)
- PRDM2 (PR/SET domain 2)
- PSG3 (pregnancy specific beta-1-glycoprotein 3)
- PSMB5 (proteasome 20S subunit beta 5)
- PTN (pleiotrophin)
- PTPN1 (protein tyrosine phosphatase non-receptor type 1)
- RPAP1 (RNA polymerase II associated protein 1)
- RPL23AP7 (ribosomal protein L23a pseudogene 7)
- SYNRG (synergin gamma)
- TDRD3 (tudor domain containing 3)
- WASHC3 (WASH complex subunit 3)
- YME1L1 (YME1 like 1 ATPase)

Gene set: CPC005 A375 24H-ym 298198, desmethyl--10.0
